Organism: Homo sapiens
Source: Enrichr library LINCS L1000 Chem Pert
Set type: genes differentially expressed after treatment with a drug or compound
Resource: https://clue.io/

Up-regulated or higher (72):
AAK1 ACAD8 ADCYAP1 ADD3 AKIRIN2-AS1 AKR1A1 AKR1C1 ALDH2 APOE ARG2 ARHGAP33 ARHGDIA ATF4 AVIL B9D2 BAIAP2 BCL7A BIRC2 CA3 CACNG5 CAPN10 CAV2 CCNH CDH17 CEND1
CFH CGGBP1 CHRNG CLCNKB CLEC4A CTSS DGAT1 DHRS12 DKFZP434A062 DPM2 DPT DUSP3 EIF1AX EIF3A ELK4 ELP4 ENTREP3 ERAP1 ETV2 FAM50A FOXG1 FRS2 FSCN1 GATA1 GID4
GRIK1 H2BC21 HBB HIGD1A HUS1 IGHA1 ITGBL1 KIRREL1 LDLRAP1 LIG3 LSM14A MINDY3 MPC2 NPAS1 NPHP4 NPRL3 PKP3 PROS1 RRP1B SLC25A4 TM9SF2 TMEM177

Down-regulated or lower (42):
- KCNJ12 (potassium inwardly rectifying channel subfamily J member 12)
- BTD (biotinidase)
- CENPN (centromere protein N)
- RAI14 (retinoic acid induced 14)
- CUL4B (cullin 4B)
- DICER1 (dicer 1, ribonuclease III)
- AKAP13 (A-kinase anchoring protein 13)
- CD58 (CD58 molecule)
- EED (embryonic ectoderm development)
- PWP1 (PWP1 homolog, endonuclein)
- CXCL2 (C-X-C motif chemokine ligand 2)
- HTR3A (5-hydroxytryptamine receptor 3A)
- ITCH (itchy E3 ubiquitin protein ligase)
- NALF2 (NALCN channel auxiliary factor 2)
- TCERG1 (transcription elongation regulator 1)
- ASF1A (anti-silencing function 1A histone chaperone)
- SMYD3 (SET and MYND domain containing 3)
- FAM149B1 (family with sequence similarity 149 member B1)
- JMJD7 (jumonji domain containing 7)
- GBP1 (guanylate binding protein 1)
- DTNB (dystrobrevin beta)
- CPNE3 (copine 3)
- ARMC9 (armadillo repeat containing 9)
- PRKACA (protein kinase cAMP-activated catalytic subunit alpha)
- COBLL1 (cordon-bleu WH2 repeat protein like 1)
- ADI1 (acireductone dioxygenase 1)
- SH3BP5 (SH3 domain binding protein 5)
- ASS1 (argininosuccinate synthase 1)
- ATP6V1D (ATPase H+ transporting V1 subunit D)
- DSG2 (desmoglein 2)
- AMZ2 (archaelysin family metallopeptidase 2)
- BATF (basic leucine zipper ATF-like transcription factor)
- HMGCR (3-hydroxy-3-methylglutaryl-CoA reductase)
- LINC01565 (long independently transcribed non-coding RNA 1565)
- AURKA (aurora kinase A)
- AGGF1 (angiogenic factor with G-patch and FHA domains 1)
- APBB2 (amyloid beta precursor protein binding family B member 2)
- GUCY1A2 (guanylate cyclase 1 soluble subunit alpha 2)
- GABRQ (gamma-aminobutyric acid type A receptor subunit theta)
- ANKRA2 (ankyrin repeat family A member 2)
- TNIP1 (TNFAIP3 interacting protein 1)
- GDI2 (GDP dissociation inhibitor 2)

Gene list: CPC014 A549 6H-wortmannin-10.0
